Gene list: CLK3 knockdown 96h MCF7
Species: Homo sapiens
Database: Enrichr library L1000 Kinase and GPCR Perturbations
Set type: genes differentially expressed after knockdown, knockout, mutation or overexpression of the named gene
Resource: https://clue.io/

Up-regulated or higher (300):
AAGAB, ACVR1B, ADAM20, ADAMTS7, ADAMTS8, ADARB2, ADRA2B, ADRB1, AGAP2, AGFG2, AGRP, AMOT, AP4E1, ARHGAP28, ARHGAP35, ARL3, ARMH3, ASCL3, ASIC3, ATP2B3, BAZ1B, BBIP1, BCL9, BOK, BRSK2,
BTF3P11, C2CD3, CAB39L, CACNA1B, CACNA1G, CADM3, CAPN11, CASP10, CCDC106, CCDC30, CD300C, CDH15, CDH8, CDKL5, CDX4, CFAP74, CFTR, CHRNB3, CHRNB4, CHRND, CHRNE, CLSTN3, CMA1, CNNM2, CNPY4,
CNTN2, COL19A1, COQ8B, CORT, COX15, CRISP1, CTIF, DCLK2, DLG4, DLGAP1, DLX4, DMPK, DNAH2, DNAI2, DNAJC28, DOCK6, DOHH, DRC11, DRD3, DYNC2I1, DYRK1B, EIF1B, ENTREP2, EPS15L1, ESRRA,
ESRRB, FAM193B, FAM204A, FETUB, FLJ11292, FLJ20712, FMO6P, FNDC8, FRS3, GABRQ, GARNL3, GDF11, GH2, GLRA1, GM2A, GNRHR, GOLGA8G, GP5, GPR135, GPR137, GPR162, GPR39, GPR50, GPX5, GRID2,
GRIN2C, GRK4, GRM3, GRM7, GSG1, GSN-AS1, GSTZ1, H1-1, HBB, HCRTR1, HES2, HIF3A, HMHB1, HOXA2, HOXA3, HOXA4, HOXA6, HOXB8, HOXD9, HR44, HTR5A, HTR7, HUWE1, ICAM5, INO80B,
INO80D, INSL6, INSRR, IZUMO4, JAK3, KANSL3, KBTBD4, KCNJ14, KCNJ4, KCNK13, KEAP1, KIAA0509, KIF26B, KIR2DL4, KIR3DX1, KLF17P1, KLHL35, KRTAP5-9, LMX1B, LOC100129648, LOC100130331, LOC100505870, LOC51145, LOC729164, LPAR4,
LRIT1, LRRC23, LRRN2, LY6G6E, MAG, MAGEC2, MAP2K7, MAP7D3, MAPRE3, MAU2, MC3R, MECP2, MGAT3, MIF, MIP, MKLN1, MKRN7P, MR1, MROH7, MS4A5, MSH4, MSI1, MUSK, MYO3A, N4BP2L2-IT2,
NAG18, NCR1, NDUFAF5, NECTIN1, NEK1, NOVA2, NPHS1, NPY2R, NR5A1, NRG2, NTSR2, NXPE3, OBP2A, OGFOD2, OGFR, OPRM1, OR10H2, OR2F1, OR2H2, OR2J2, OR2J3, OR7A10, OR7E156P, OSBPL7, PACRG,
PAPOLB, PCDHA6, PCDHGC3, PCYT1B, PDE6A, PDE6C, PDZD7, PHAF1, PHF24, PHF8, PITX3, PLA2G2F, PLA2R1, PLAAT2, PMS2P4, POMP, PPP2R2B, PPP4R2, PRKAA2, PRO2964, PURG, PVT1, QPCTL, RAB35, RAB3D,
RAB40A, RABL3, RAI1, RARB, RAVER2, RBMXL2, RCVRN, RFX1, RGS14, RGS6, ROM1, RPL13A, RPL15, RPL24, RS1, RUNX2, S1PR5, SARDH, SCN2B, SDHB, SHCBP1L, SIGLEC8, SIRT4, SIX5, SLC13A2,
SLC19A4P, SLC25A42, SLC36A1, SLC9A5, SNX27, SOHLH2, SP3P, SPART, SRY, SSUH2, SSX5, SYT12, TACR1, TAS2R16, TAS2R7, TBC1D29P, TBX1, TBX6, TCAF1, TEF, TEX13B, TFE3, THRA, TM9SF3, TNNI3K,
TNP2, TRPC2, TRPM6, TSPAN9, TTTY2, TUBA8, UGP2, ULK4, URB1, USP2, USP46, VENTXP1, WNT1, WRNIP1, ZBP1, ZBTB7A, ZIC4, ZNF174, ZNF350, ZNF440, ZNF460, ZNF549, ZNF614, ZP2, ZXDB

Down-regulated or lower (300):
A4GNT, AARSD1, ACD, ACOXL, ACTR5, ADAM3A, ADAM5, ADAMTS6, AFG2B, AGO2, AHCTF1, AKIRIN2-AS1, ALOX12B, AMBP, AMELX, AP5Z1, ARFGEF2, ARHGEF12, ARHGEF26, ARHGEF4, ARR3, ATAD5, ATF7, ATP9B, AVP,
B4GALT7, BICD2, BLZF1, BMP2K, BPNT1, BRD9, BUB1, C1orf35, CACNA1S, CCDC144A, CCDC186, CCDC71, CCDC9, CCZ1, CD24, CDC5L, CEP43, CFAP70, CHD7, CHRNA2, CLEC10A, CLEC4A, CMKLR1, COPA, COQ9,
CWF19L1, CXCR1, CYP20A1, CYP2R1, DBR1, DDR1-DT, DDX28, DDX31, DERL2, DGCR5, DHX38, DKFZP434A062, DNAJA4, DOC2B, DPY19L1, DR1, DUS2, E2F4, EIF4G2, EIF5A2, ELK4, EPB41L4B, EPHA3, EPHX3, ERO1B,
ERP29, F2RL3, FAM153A, FAM66D, FARS2, FASTKD2, FBXO11, FBXO4, FCF1, FLT1, FRK, FZR1, GABPA, GAN, GDAP1L1, GJC2, GNAI3, GNAT3, GNB3, GPATCH4, GPLD1, GPR21, GPRIN2, GPS1, GRK2,
GSTCD, GTPBP3, H2BC11, H4C13, HAP1, HCG4B, HLA-DOA, HMG20B, HSPBP1, HYDIN, ID2B, IFNA10, IFNA16, IFNA4, IFNA7, IFNW1, IGHA1, IGHG1, IL16, IL17A, IL1RAPL2, IL21, IL25, INVS, ITGB1,
JMJD6, JPT2, KARS1, KCNAB3, KCNB2, KCNJ5, KIAA1654, KIF24, KLF8, KLHL18, KLHL25, KRT8, KRTAP4-7, LARP4B, LENEP, LHX3, LINC01558, LMF2, LOC100128640, LOC284244, LOC389906, LRP5L, LSM5, MAGEC3, MAGOH2P,
MAP2K4, MAP4K5, MASP1, MBD3, MBOAT7, MC2R, MCM3AP, MEFV, MIER2, MIS12, MRTFA, MTMR1, MTMR12, MTNR1A, MUL1, MYBBP1A, MYOZ3, NAT9, NAV3, NCAPH2, NCLN, NDEL1, NF1, NME1, NOTCH1,
NPVF, NSFL1C, OR7E24, OR7E87P, PCDHGB5, PGRMC1, PHC3, PIGL, PIGO, PKD1L1-AS1, PLA2G2E, PLA2G3, PMCHL1, POLG, POLR2C, PPEF2, PPP1R3A, PPP3CC, PPP4R1, PRDM5, PRDM9, PREX2, PRLR, PRY, PTGES2,
PTH, PTTG2, R3HDM4, RAB3GAP2, RALGPS2, RASAL2, RBFA, REG1CP, RGSL1, RHO, RHOC, RIMS2, RIOX1, RIPPLY3, RPL3, RPL37A, RPL4, RPN1, RPS6, RRP1, RRP7A, RTEL1, S100A5, SAP30BP, SBNO2,
SCAND2P, SCN4A, SERPINA4, SFT2D2, SIRPG, SLC25A30, SLC30A5, SLC39A9, SLC5A4, SLC66A1, SLC7A1, SMAD4, SMNDC1, SMO, SNRNP200, SNX15, SNX29, SNX29P2, SOX1, SOX30, SPN, SPOUT1, SPPL2B, ST14, TACO1,
TAT, TBC1D22A, TBL1Y, TBL3, TCF12, TCF20, TCTN2, TESK1, TFDP3, TFIP11, TGM5, THOC5, TLR8, TMEM208, TMEM214, TMEM94, TMF1, TOP3B, TRADD, TRAF2, TRIM15, TRIO, TRIP11, TTPA, TUBA1B,
UBE4A, UMPS, URB2, USH2A, USP20, USP22, USP49, UTP25, VAMP7, VCPIP1, VEZT, VPS16, XIST, XRCC6, XYLB, YOD1, ZDHHC18, ZFR2, ZNF146, ZNF202, ZNF215, ZNF235, ZNF236, ZNF355P, ZNF835
